flumetasone-3712
Homo sapiens, Harmonizome dataset CMAP Signatures of Differentially Expressed Genes for Small Molecules

Set type: small molecule perturbation
Association: gene-small molecule associations by differential expression of gene following small molecule perturbation
Measurement: gene expression by microarray

Increased expression (98):
HEY1, AKAP12, SH2D3A, PDLIM3, IRS2, ITPKA, APP, CD2, DKFZP434C153, CDHR2, SLC24A1, MAP2K6, FAM66D, CD200, SULF1, MATN3, LTBP4, PDE9A, MT1X, NNMT, MT1H, SCNN1A, DUSP1, GLB1L2, H3-4,
FGF18, JADE2, SLC12A4, RRP12, MUC3B, TRIM29, CBS, PCDHB13, LILRB3, SYNDIG1, AP2B1, GABRB2, SERPINB3, CROCCP3, SLC2A1, KRT6A, TLX3, TLR2, MYBPC3, SLC4A5, PLAT, COMT, KLF13, ZNF528, INSL4,
CCL20, SLC17A2, KAT8, RASL11B, FLT1, KAZN, COBLL1, FOSL2, BEGAIN, PPP4R4, DNMT3A, DHRS9, RIBC2, PLXND1, C1orf116, EFNB2, DNAH17, VPS9D1, STAG3, KEL, PER1, TTLL3, RNF8, PDE6B, CLDN18,
SCNN1B, ZFP36L2, AMPH, QTGAL, ATXN2L, CEBPB, NDOR1, PHOX2A, SNCG, ALDOB, NAV2, PRDX2, ARHGEF17, MMP14, DYRK1A, UBA7, GADD45G, PLK3, CSF1, IGLJ3, ABLIM3, ZNF646, MT1HL1

Decreased expression (97):
HOXA7 ADAMTS5 MNX1 SCIN SEMA4D DBF4B TEX15 FZD8 ZNF702P VLDLR ECH1 NFKBIL1 ETV6 CDK3 MOAP1 S100A3 HOXA1 SAYSD1 ALPK1 NR3C2 ERCC5 MAP3K7CL IL1B RPL10L MAP3K20
CYBRD1 CLCN6 ADGRB2 INE1 GNG4 CDON PODXL2 ZNF446 TRAC DNAJC28 H1-3 MCTP1 ARHGEF16 THRAP3 ELSPBP1 ZNF428 CD79B DNAH7 SULT2B1 CORO2B CYP2R1 MBNL3 NACA2 HNRNPA3P1 MFGE8
IL33 DUSP9 PRR4 METTL25B COL5A2 STARD3 C1QTNF1 IFT54 CEP41 PLAC8 ZNF254 BTF3P12 WNT7A CLCA1 RAB3IL1 LTBP2 BCL11B CCRL2 CSRNP3 VGLL3 CLSTN3 ARL14 NUP62CL PLAU SARS2
TRPV1 WDR4 MMP9 BACH2 GSTCD SPANXC LOC100287590 KLRG1 SPTLC3 SERGEF H2BC14 TSNAXIP1 NYNRIN HIVEP3 GK3 MAGEF1 NPHP1 ADAMTS1 TNFSF15 NPIPB15 TNFSF9 TMEM74B
